Organism: Homo sapiens
Source: Enrichr library RNAseq Automatic GEO Signatures Human
Set type: genes differentially expressed between conditions of a GEO RNA-seq study

Up-regulated or higher (250):
ABCC5, ABCD3, ABHD10, ACAT1, ACSL3, ADAM11, ADGRD1, ADHFE1, ADRB1, AIG1, AK6, ALDOC, AMD1, APOBEC2, AQP4, ART3, AS3MT, ASB15, ATAD1, ATP2A2, ATP5MC1, ATP6V0E2, AZGP1, B3GALNT1, B3GALT2,
B4GALNT3, BCKDHB, BNIP3, C1orf105, C5orf15, CA14, CACNA2D3, CACNB2, CACYBP, CALCOCO2, CCDC141, CDCA2, CDIN1, CHDH, CHGB, CHPT1, CKB, CKM, CLCN3, CLGN, COL27A1, COQ2, COQ3, CORIN, CPNE5,
CTB-50L17.14, CXADR, CYB5A, CYCS, DBNDD2, DECR1, DHRS7C, DIRAS1, DIRAS3, DLEU1, DNM1L, DPY19L2P1, DPY19L2P4, E2F5, ECI2, EFHC2, ENDOG, ENO3, ENTPD6, EPM2AIP1, ETFB, ETFDH, ETNPPL, FAHD1, FAM219B,
FAM81A, FBH1, FBXW7, FGF12, FGF7, FHL2, FITM1, FRK, FUNDC2, GALNT16, GCNT2, GJA3, GON7, GOT1, GPD1L, GPD2, GPT, GRAMD1B, GRB14, HMGN3, HMOX2, HPR, HSDL1, HSDL2, HSPB3,
HSPB7, KCND3, KCNIP2, KCNJ8, KCNT1, KIF21A, KLHL31, LACTB, LAPTM4A, LBH, LCLAT1, LDHA, LDHB, LDHD, LGALS3, LPAR3, LPCAT4, LRRC2, LRRFIP2, LYRM1, LYRM7, MAOB, MARCHF11, MCCC2, MCTP2,
ME3, MED25, MEIS1, MEIS2, METTL17, MFHAS1, MFN1, MICU2, MIMS1, MLF1, MMP15, MMUT, MOB4, MPI, MRPL1, MRPS30, MRPS31, MRPS9, MTERF3, MTIF3, MYL3, MYLK3, MZT2A, MZT2B, NAA15,
NADK2, NCEH1, NDUFA12, NDUFA5, NDUFAB1, NDUFAF1, NDUFAF4, NKX2-5, NR4A3, NT5DC1, NUDT4, PAIP2B, PCCA, PDCD5, PDE3A, PDE4D, PEBP4, PERM1, PGAM2, PHACTR1, PHACTR3, PHKA2, PLD6, PLEKHA7, PLIN5,
PMVK, PPID, PPIL1, PPP1R1A, PPP1R1C, PPP2R5A, PRDX6, PRXL2A, PRXL2C, PSME2, PTDSS1, PXMP2, QDPR, RAB9B, RALA, RALGPS2, RAVER2, RBFOX1, RDH14, REEP5, RGS9BP, RHOT1, RIIAD1, RNF207, RP11-111F5.5,
RP11-381O7.3, RTN4IP1, RTRAF, RWDD1, SCOC, SCP2, SCUBE3, SELENBP1, SGCA, SGCD, SGPP2, SH3KBP1, SH3RF2, SIAE, SLC16A1, SLC25A4, SLC38A1, SLC4A3, SLC5A1, SLC8A1, SLC9A6, SLITRK2, SMARCA1, SORCS1, SPAG7,
SPX, STARD7, STEAP2, STRIP2, SUCLA2, TCEA3, TESC, TFRC, TIFA, TMEM120A, TMEM126A, TMEM26, TMEM38B, TMEM65, TNFRSF19, TNNI3K, TOGARAM2, TSLP, TTYH2, TUBB4B, UCHL5, UTP11, VEGFD, VSNL1, WNK2

Down-regulated or lower (250):
COL18A1, MCAM, BACE1, RTN4, SEZ6L, NHSL2, CAMKK2, AGRN, NDRG1, SWAP70, IGFBP5, KLHL5, ISLR, WWTR1, CALCRL, ZNF621, PLXNA2, YPEL1, CXCR4, PLEKHH2, UCK2, HEG1, CD9, PECAM1, ARPIN,
SIPA1L1, NOX4, EDNRA, CNN3, LTBP3, PXDC1, COL5A2, PTPRA, COL1A2, UCHL1, PLXDC1, COL1A1, CST2, KIF13B, TENM4, TTC9, CBL, SMOC2, CTHRC1, ZNF618, COL3A1, CPED1, RASL11B, RAB23, DOK6,
COL4A1, THSD7A, CLIP3, RGL1, KMT2A, SULF2, MYO1D, EMP1, COL12A1, EPHA3, IGFBP3, FBLN2, ZFHX3, PAPSS1, ITPR1, VCAN, POSTN, ECT2L, GDF10, SLC9D1, ZNF704, CERCAM, CHSY3, FAT4, RAP2A,
PTPRR, PAG1, TGFB2, CYP1B1, RAB31, SCUBE2, VASH1, GPR34, MTURN, TGFB3, LEFTY2, SMAD3, KALRN, ANKRD6, NOTCH2, GRB10, CDH11, SH3RF3, GRIA3, TTC28, SRGAP1, ATXN1L, F2R, ITIH5, ARHGDIB,
FN1, ADGRA2, SSC5D, TCP11L1, POLR2A, FARP1, COL8A1, PCNX4, ITPRIPL2, NYNRIN, HTRA1, EIF2AK3, FAM13B, VOPP1, FIBIN, CTTNBP2NL, PXDN, BGN, ANO1, FLNB, MME, OMD, SNTB1, SNX29, C1QTNF5,
AL365273.1, CMKLR1, FAM124B, DIXDC1, TIMP1, COL16A1, NLGN4X, ENC1, LYPD1, PRELP, EXT1, TTLL7, FSCN1, SERPINF1, LASP1, NAV2, SHISA2, DPYSL3, SBDSP1, SORT1, ABI3BP, DCLK2, CREB3L2, CA5B, MAP3K7CL,
KANK2, GPC6, CFH, RAPGEF5, IER3, PLVAP, DIO2, RAB11FIP3, DCN, MAML2, HEYL, MAML3, PLCE1, NUAK1, FMOD, SH3PXD2A, SNED1, MYH9, RBMS3, CNNM2, CTSF, FAM107B, CRACD, AUTS2, LTBP4,
ITGB5, ACTN1, DDAH1, LOXL2, MAP2, ASPN, TNC, PROS1, FAP, SIDT2, THY1, CRIM1, PODN, PDE5A, PRICKLE2, AHNAK, ANTXR1, DOCK1, ATP8B1, UNC5B, TANC2, SLITRK4, PLXDC2, HSPG2, MYO1E,
RBM3, GAB2, MXRA5, AKR1C1, SFRP4, ADAM19, ITGA10, CLMP, CHD3, ANGPTL1, NID1, THBS4, SHROOM2, RANBP3L, CD44, MGP, AEBP1, SEPTIN11, PLEKHA4, C14orf132, EFHD1, C1orf198, FMNL3, LTBP2, TNFRSF11B,
PTPN14, ASAP2, CCN2, GALNT2, GLI3, DCHS1, ZNF423, PCNX2, TIMP2, SERPINE2, ESM1, ACE2, LMOD1, ENPP2, COL14A1, APBB2, DLG5, PKD2, KIF13A, PTPRD, JCAD, SPARC, ENAH, C3orf70, QPCT

Gene set: Expressions Heart Hypertrophic Cardiomyopathy GSE89714 1
Study: GSE89714
